Organism: Homo sapiens
Source: Enrichr library LINCS L1000 Chem Pert
Set type: genes differentially expressed after treatment with a drug or compound
Resource: https://clue.io/

Up-regulated or higher (27):
AKAP12, ANKRD36B, CD44, CDC25B, CFB, COLEC12, DHRS2, EPHX1, F13A1, FBLN1, FCGBP, H1-2, IGFBP5, IL17RB, LAMA3, NRIP1, PAN2, PCBP2, PROM1, RAP2A, SAT1, SLC1A3, SLC38A2, SOBP, SPON1,
SPP1, TIPARP

Down-regulated or lower (30):
S100A10, CXCL13, ARPP19, DNAJC12, BST2, FGFR4, DKK1, CLC, RPA3, GNAI1, RGS4, IL7R, POSTN, PRDX2, TES, IGHM, AUTS2, PPBP, MT1X, SKIC8, MLLT11, PALLD, STUB1, CHGB, PLK1,
AP2B1, MYLK, TMEM14A, TAGLN2, VCAN

Gene set: LJP006 HT29 24H-QL-XII-47-0.12
